Organism: Homo sapiens
Source: Enrichr library LINCS L1000 Chem Pert Consensus Sigs
Set type: genes differentially expressed after treatment with a drug or compound
Resource: https://maayanlab.cloud/sigcom-lincs/#/Download

Up-regulated or higher (243):
C4BPA, VAMP1, RNASE6, ASPN, RNASE3, STAR, PLCB1, SFTPD, NKX3-1, TIMP1, FEZ1, KAT6B, TYMS, HSD17B2, ADGRE5, CCR2, CFD, TFRC, LEF1, SCD5, NRGN, GATA3, NID1, AKAP7, EEIG1,
MGP, DIPK1A, LIMCH1, RRM2, CLC, PLXNC1, AMIGO2, FKBP11, P2RX5, SERTAD2, EPB41L4B, TBC1D4, PGRMC2, U2AF1, PMP22, PDIA3, FXYD3, GCH1, RACGAP1, ANXA10, ADGRG6, PCBP2, SLC61A1, TLE2, TPD52L1,
MEIS2, SELENBP1, HOXC6, PHACTR2, EML3, LARP4, FOXF1, PEG3, GPRC5A, ZDHHC4, LUM, GNAS, NADK, RNASE2, RNF128, PRC1, MYBL1, AZGP1, LSM5, KCND3, MSL1, CCSER2, HOXA10, PHYH, POR,
SFRP1, OPN3, ZNF318, HHEX, CD55, TIMELESS, TBX3, DTX4, MAGEA1, CPS1, CD302, FBXO21, PLAT, TNFRSF21, WDR7, APOB, DOCK10, KIF5B, TMPO, KLRB1, ABCF1, CDH1, PLK2, EXT1, ITGB1BP1,
STUB1, STC1, NCAPD2, PCLAF, MS4A3, GLIPR1, ADCY9, TBC1D9, GALC, PIEZO1, ID1, SLC6A14, MAGEA12, ARHGEF3, PALLD, CDK6, PID1, PRPF4, SHTN1, SLC38A2, ITGA4, JCHAIN, WEE1, HEBP2, SIDT2,
CAMTA1, SORBS2, MAGEA3, ADIPOR2, VPS28, WNT5A, SERPINB5, ITGAE, EDN1, CES1, OLFM4, PASK, CENPU, NCAM1, TP53I3, CLIC3, TRPV2, MBOAT7, ATAD2B, KYNU, AHNAK, RAD23B, ENC1, TM9SF3, NME3,
JMJD6, MED13L, TCN1, TFF1, MPZL2, MAGEB2, PBX1, MAGEA6, MAPK1IP1L, MSLN, NELL2, CYCS, CDCA4, NPY1R, POU2AF1, SERPINA3, TBL1X, REEP1, SH3BGRL, PDGFRA, TLE4, ALB, SERPINA1, DCLK1, DTL,
COL14A1, GOT1, CDR2, TGFBR3, IGFBP2, CHST2, MLPH, SGK1, NDUFC1, NEK2, DUOX2, GULP1, HACD1, ERLIN1, GRK5, PBX3, SNAI2, S100P, AUTS2, KRT19, C4BPB, DCN, CYB5R2, MAP3K5, IKZF1,
C7, NR2F2, MAP7, SYNGR3, PACSIN3, SH3BP4, CHSY1, LDB2, TMEM158, DLK1, DLX2, CYP2E1, OSBPL8, CCL5, MANSC1, NUSAP1, NDN, RNF130, PLAC8, NFE2L2, GATA6, ITGB7, FBP1, GSTA1, RAB25,
CTPS1, DCPS, AGR2, CKS2, ABL1, HSD17B6, TYMP, COL5A2, TACSTD2, LMNB1, PIGB, GNS, MFSD1, TENT5C, SIAH2, CHPT1, GSTM3, PERP

Down-regulated or lower (245):
ABCC4, ACLY, ACP6, ADIRF, AHNAK2, AK4, ALCAM, ALDH1A3, ALDH6A1, ALOX15B, ALPK3, AMPD3, AMZ2, ANXA1, ANXA3, APOD, AQP1, ASPH, ATP1A2, ATP6V1D, BAALC, BBOF1, BBX, BCAT1, BCL2A1,
BCL2L1, BET1, BHLHE41, BIN1, BPHL, C1QTNF3, CAV1, CCL18, CD34, CD59, CD9, CDKN2A, CDKN2C, CETN2, CHAC1, CHI3L1, CNN3, COL9A2, COMP, COPZ2, CRCT1, CRYAB, CRYL1, CSRP1, CSRP2,
CTSK, CTSS, CXCL14, CYTL1, DAPK1, DECR1, DIO2, DKK1, DNMT3A, E2F2, ECM1, EFHC2, EIF1AY, EVI2A, EXOSC5, F3, FABP5, FAM107A, FASN, FBN2, FBXO11, FGF1, FGFBP1, FGFR1, FJX1,
G0S2, G3BP1, GABARAPL2, GFAP, GFOD1, GLUL, GMPR, GNAI1, GOLPH3L, GPR88, GPRC5B, GPX1, GRB7, HACD2, HILPDA, HK1, HOXD1, HPRT1, HSP90AA1, ICAM3, IFI27, IFITM1, IFITM2, IGFBP6, IL17RB,
IL1A, IL1B, INHBB, IPO7, ITGA10, ITGA3, ITM2A, ITPKB, JAM2, KDM5D, KIF1A, KRT1, KRT14, LDHB, LGALS3, LPL, LRIG1, LYPD1, LYPLA1, MAP1A, MCUR1, MET, MFHAS1, MGLL, MIA,
MICAL2, MLC1, MME, MMP1, MNAT1, MNS1, MRPL39, MT1E, MT1F, MT1G, MT1H, MT1HL1, MT1M, MT1X, MT3, MUC16, MYBPC1, MYCN, NDP, NDRG1, NIT2, NME7, NPC1, NPIPB3, NR1D2,
NRIP1, NSG1, OLFML2B, OXA1L, OXTR, P4HTM, PCDH9, PCOLCE2, PCSK1N, PDE4DIP, PDGFA, PDLIM4, PDZD2, PELI1, PFKFB3, PKM, PLAU, PLEKHB1, PLP1, PLS3, PLTP, PNMA2, PODXL, POLR2I, PRMT3,
PSAT1, PSMD4, PTHLH, PTN, PTPRZ1, PYGM, RABGGTB, RAMP1, RCN1, RDX, RELN, RGL1, RGS20, RNASE1, RNF167, RPS4Y1, RRAD, S100A2, S100B, SALL2, SCEL, SCG5, SELENOP, SEMA3A, SERPINE1,
SIRT5, SKP1, SLC1A3, SLC35F2, SMS, SORBS3, SOX17, SPAG16, SPARCL1, SRPX2, SYNGR2, TAGLN2, TCEAL9, TCTN1, TFPI2, TGFB3, TGFBI, THBS4, TIMM22, TIMP2, TMBIM1, TMEM231, TNFAIP6, TNIP1, TNS3,
TRIM22, TSC22D1, TSPAN3, TUBB2B, TWIST1, TXNDC9, TYRP1, UBE2E1, UBQLN2, UCHL1, UPP1, VPS35, VPS72, VSIG4, VWA5A, WFDC2, XPO7, ZBTB20, ZIC1, ZNF395

Set: Sibutramine
